# hydrastinine-2119

Organism: Homo sapiens
Source: Harmonizome dataset CMAP Signatures of Differentially Expressed Genes for Small Molecules
Set type: small molecule perturbation
Association: gene-small molecule associations by differential expression of gene following small molecule perturbation
Measurement: gene expression by microarray

Increased expression (98):
CASP5 RUNX1 NR4A2 ESRRA GABBR2 TSNAXIP1 SETD1A PLCG1 SFT2D2 SLC39A7 MINK1 GLB1L2 SUSD4 SULT1A2 MOCS1 CASZ1 LMNA RPS4Y1 ASAP1-IT1 KCNAB2 PRKCA APC CCL27 UBOX5 TRIM25
NRF1 MIIP EIF4G2 KHDRBS1 PFKFB4 LPAR3 LRIG1 PKP3 METTL5 TCF7L2 ZFHX3 TIMM17A DGKE RPL23AP32 BST1 RARA RTEL1 TBKBP1 EDA MMP14 IFIT3 LMNB1 PALM SLN MGAT2
GUCY1B1 HTR4 GSK3A TREX1 MVK ARHGEF4 C1S DSTYK RANBP1 GTF3C2 TRIM23 CABP5 ZNF358 DDX6 APOBEC3G RNF121 VGLL1 ABCB9 NDST1 METTL16 TAP2 PROC PIGC ZNF37BP TEDC2
LYPD3 DNAJB12 SOS2 INVS MTSS2 TLE4 ALDH4A1 GAS7 ANP32A RUNX3 NR2C1 TIAM1 FCF1 ARMCX4 STK16 PICALM ZFP69B MAP1A PBX2 PARVA TTC38 YTHDC1 MAST2

Decreased expression (97):
ACIN1, ADAMTS3, ANGPTL4, ANKRD27, AP1AR, ARHGAP11A, ARRB2, ATG9A, BGLAP, C1orf105, CABIN1, CDK5RAP2, CHMP6, CILK1, CLSPN, CORO1A, CPSF4, CTDP1, CUTC, DCAF17, DDX54, DEAF1, DMTF1, EDEM1, EIF5A2,
ERF, EVPL, FKBP14, FLCN, FOXA1, GABBR1, GLCE, GLDC, GMCL1, GUSBP3, H2AC11, HAUS6, HERC6, HIRA, IFT22, IL4R, KIF20B, KIF3B, LGR4, LIAS, LONRF3, LRRC8E, MACIR, MANSC1, MAST3,
ME3, MED9, MFSD11, MX1, MYBBP1A, NABP2, P3H4, PARP16, PCYOX1, PCYT2, PHACTR4, PHC1, PLCB3, PLEKHA6, PLEKHM2, POLQ, PPFIA3, PRRG4, PTK7, RAB3IL1, RBL1, RCBTB1, SFMBT1, SLC1A3, SLC25A40,
SLC35H1, SMA4, SMG9, SUZ12P1, TBL1XR1, TLN1, TOR4A, TRIM16, TRIM21, TSPAN12, UBQLN4, VPS33A, WHRN, ZKSCAN3, ZNF107, ZNF254, ZNF408, ZNF430, ZNF611, ZNF652, ZNF721, ZNF767P
